# EPAS1 KD HUMAN GSE54360 CREEDSID GENE 2882 DOWN

Organism: Homo sapiens
Source: ChEA3 benchmark signatures
Content: genes that go down after a single transcription factor is knocked out, knocked down or overexpressed (GEO study)

Genes (284):
ABCG2, ACO2, ACTG1, ADA, ADAMTS2, ADGRL2, AFF4, AKR1B10, AKR1C2, AKR1C3, ALDOA, ALDOC, ANKRD1, ANKRD27, ANXA2, APOB, APOBEC3C, APOL1, APOL2, APOM, AQP3, ARG1, ARHGAP19-SLIT1, ARHGEF40, ARID5B,
ARL6IP1, ARRB1, ARSG, ATP5F1E, ATP5MC1, ATP6AP1, BHLHE40, BICC1, BNIP3, BNIP3L, C5, CAP2, CAVIN2, CCL20, CCN2, CCND1, CD24, CDA, CEMIP, CEMIP2, CHST15, CITED2, CKB, CKS2, CLIC1,
CLPB, CNTNAP3, COPG1, COX6A1, CP, CPED1, CPT1A, CSTB, CTDSPL, CTSB, CTSC, CTSD, CTTN, CXCL16, CYB5R3, CYP24A1, DAD1, DKK1, DSP, DUSP6, EEF1B2, EML4, EMP2, ENO1, EPAS1,
ERRFI1, ETS2, FAM156B, FAM171A1, FGL1, FHL2, FILIP1L, FKBP10, FMO5, FN1, FNDC3B, FST, FXYD1, FXYD3, FZD4, G6PC1, GAB2, GAPDH, GATM, GDA, GDF15, GDI1, GJC1, GK, GPI,
GPX3, GRK2, GUCD1, H1-0, H2AC11, H2BC12, HAL, HAMP, HAVCR1, HEG1, HEY1, HIVEP2, HK2, HLF, HOXD1, HSPA5, HYOU1, ICAM1, IER3, IFITM2, IFITM3, IGFBP1, IL6R, INSIG2, ISM2,
ITGA2, ITGB1, ITIH3, JAG1, KDM2A, KIF5A, KLF12, KLHL13, KRT23, KRTAP3-1, KRTAP4-12, LAIR2, LCN15, LDHA, LGALS3, LGALS8, LINC01356, LOX, LRP1, LRP5, LY6E, LYZ, MAB21L3, MAML2, MAP7D2,
MBNL2, MCAM, MGST2, MIF, MIR21, MPP1, MT1A, MT1F, MT1G, MT1HL1, MT1X, MT2A, MYO10, NCBP2, NDRG1, NDRG4, NDUFAF4, NEDD9, NOMO2, OR2J3, OR56A4, ORMDL3, P4HA1, P4HB, PARD3B,
PC, PDGFRB, PDIA4, PDK1, PELI1, PFN1, PGAM4, PHF1, PIGZ, PIM1, PKM, PLA2G2A, PLAC8, PLIN2, PLOD2, PLTP, PLXND1, POGLUT3, PPARGC1A, PPM1H, PPP1CA, PRDX5, PREB, PTPRJ, PTTG1,
PTTG1IP, RABL6, RBM24, RFFL, RHOF, RN7SK, RNASET2, RPL38, RPL8, RPS24, RPS4X, S100P, SALL1, SAT1, SEL1L3, SELENOM, SEMA3B, SERPINA11, SERPINE1, SERPINE2, SHC1, SLC12A3, SLC16A3, SLC16A6, SLC19A3,
SLC22A10, SLC29A2, SLC2A1, SLC2A14, SLC2A3, SLC38A2, SLC40A1, SLC43A2, SLC4A11, SLC5A6, SLC6A8, SLC7A2, SMPDL3A, SNORA1, SNORA16A, SNORA3A, SNORA8, SNORD35A, SNORD46, SNORD5, SOAT2, SORL1, SPATA31A1, SPP1, SPRY4,
SSR2, STT3A, SYVN1, TF, TGFBR3, TIMP1, TIMP2, TM4SF1, TM4SF5, TMCC1, TMED3, TMED9, TMEM106A, TMEM123, TMEM141, TMEM181, TMEM185B, TMEM37, TMEM45B, TMSB10, TSPAN4, TUBA4A, TUBB1, TYRO3, UCP2,
UHMK1, UTRN, VTRNA1-1, WIPI1, WNK4, YIF1A, ZDHHC24, ZFP36, ZHX2
